BRD-K89059493_-666_VCAP_6.0_h_10.0_um
Homo sapiens, Harmonizome dataset LINCS L1000 CMAP Signatures of Differentially Expressed Genes for Small Molecules

Set type: small molecule perturbation
Association: gene-small molecule associations by differential expression of gene following small molecule perturbation
Measurement: gene expression by L1000 assay

Increased expression (9):
- 1060P11.3
- GAL (galanin and GMAP prepropeptide)
- IGL (immunoglobulin lambda locus)
- KRT20 (keratin 20)
- MINDY1 (MINDY lysine 48 deubiquitinase 1)
- MYC (MYC proto-oncogene, bHLH transcription factor)
- PLAC8 (placenta associated 8)
- SOX9 (SRY-box transcription factor 9)
- UGT2B17 (UDP glucuronosyltransferase family 2 member B17)

Decreased expression (14):
- ASRGL1 (asparaginase and isoaspartyl peptidase 1)
- CHIC2 (cysteine rich hydrophobic domain 2)
- CILP (cartilage intermediate layer protein)
- CLEC2B (C-type lectin domain family 2 member B)
- CLGN (calmegin)
- ESR1 (estrogen receptor 1)
- FAIM (Fas apoptotic inhibitory molecule)
- IGF1 (insulin like growth factor 1)
- MAN1A1 (mannosidase alpha class 1A member 1)
- PLCB1 (phospholipase C beta 1)
- SCGB2A1 (secretoglobin family 2A member 1)
- SFRP4 (secreted frizzled related protein 4)
- SLC30A1 (solute carrier family 30 member 1)
- TCF4 (transcription factor 4)
